# Selinexor _NCI-H460

Organism: Homo sapiens
Source: Harmonizome dataset Tahoe Therapeutics Tahoe 100M Perturbation Atlas
Set type: drug perturbation
Association: gene-drug perturbation associations by differential expression of gene following drug perturbation
Measurement: gene expression by RNA-seq

Selinexor perturbation in NCI-H460 cell line (Tahoe Therapeutics)

Increased expression (100):
- PDE10A (phosphodiesterase 10A)
- PCLO (piccolo presynaptic cytomatrix protein)
- NALF1 (NALCN channel auxiliary factor 1)
- IMMP2L (inner mitochondrial membrane peptidase subunit 2)
- PDE4D (phosphodiesterase 4D)
- MAML3 (mastermind like transcriptional coactivator 3)
- PRKN (parkin RBR E3 ubiquitin protein ligase)
- PTPRM (protein tyrosine phosphatase receptor type M)
- DST (dystonin)
- GRAMD1B (GRAM domain containing 1B)
- LSAMP (limbic system associated membrane protein)
- RAD51B (RAD51 paralog B)
- HDAC4 (histone deacetylase 4)
- PRELID2 (PRELI domain containing 2)
- AUTS2 (activator of transcription and developmental regulator AUTS2)
- PM20D1 (peptidase M20 domain containing 1)
- ITPK1 (inositol-tetrakisphosphate 1-kinase)
- AEBP2 (AE binding protein 2)
- DNAH14 (dynein axonemal heavy chain 14)
- GPHN (gephyrin)
- XPO1 (exportin 1)
- MT2A (metallothionein 2A)
- INTS6 (integrator complex subunit 6)
- RNF150 (ring finger protein 150)
- CTNND2 (catenin delta 2)
- EXOC4 (exocyst complex component 4)
- LRMDA (leucine rich melanocyte differentiation associated)
- CADM2 (cell adhesion molecule 2)
- PDE7B (phosphodiesterase 7B)
- P3H2 (prolyl 3-hydroxylase 2)
- PTPN14 (protein tyrosine phosphatase non-receptor type 14)
- GREM2 (gremlin 2, DAN family BMP antagonist)
- RABGAP1L (RAB GTPase activating protein 1 like)
- CTIF (cap binding complex dependent translation initiation factor)
- MAGI2 (membrane associated guanylate kinase, WW and PDZ domain containing 2)
- PTPRG (protein tyrosine phosphatase receptor type G)
- UMAD1 (UBAP1-MVB12-associated (UMA) domain containing 1)
- FBXL17 (F-box and leucine rich repeat protein 17)
- FNIP1 (folliculin interacting protein 1)
- WWOX (WW domain containing oxidoreductase)
- MBD5 (methyl-CpG binding domain protein 5)
- XKR6 (XK related 6)
- PCDH15 (protocadherin related 15)
- COL8A1 (collagen type VIII alpha 1 chain)
- SMOC1 (SPARC related modular calcium binding 1)
- KIAA0825 (KIAA0825)
- EGFR (epidermal growth factor receptor)
- DNAH11 (dynein axonemal heavy chain 11)
- ADARB2 (adenosine deaminase RNA specific B2 (inactive))
- ARHGEF7 (Rho guanine nucleotide exchange factor 7)
- DPP10 (dipeptidyl peptidase like 10)
- OPHN1 (oligophrenin 1)
- RBFOX1 (RNA binding fox-1 homolog 1)
- TBC1D5 (TBC1 domain family member 5)
- ADGRD1 (adhesion G protein-coupled receptor D1)
- PCDH9 (protocadherin 9)
- NGFR (nerve growth factor receptor)
- TMEM117 (transmembrane protein 117)
- ANTXR1 (ANTXR cell adhesion molecule 1)
- ADARB1 (adenosine deaminase RNA specific B1)
- PCDH7 (protocadherin 7)
- SUMF1 (sulfatase modifying factor 1)
- TRABD2B (TraB domain containing 2B)
- RPH3AL (rabphilin 3A like (without C2 domains))
- PCCA (propionyl-CoA carboxylase subunit alpha)
- SIPA1L2 (signal induced proliferation associated 1 like 2)
- PDE3A (phosphodiesterase 3A)
- FLRT2 (fibronectin leucine rich transmembrane protein 2)
- N4BP2L2 (NEDD4 binding protein 2 like 2)
- TRAPPC9 (trafficking protein particle complex subunit 9)
- CPNE1 (copine 1)
- LGSN (lengsin, lens protein with glutamine synthetase domain)
- EXT1 (exostosin glycosyltransferase 1)
- ITPR2 (inositol 1,4,5-trisphosphate receptor type 2)
- GALNT18 (polypeptide N-acetylgalactosaminyltransferase 18)
- FARS2 (phenylalanyl-tRNA synthetase 2, mitochondrial)
- MACROD2 (mono-ADP ribosylhydrolase 2)
- TMEM178B (transmembrane protein 178B)
- CCNG2 (cyclin G2)
- TRMT11 (tRNA methyltransferase 11)
- PRKAA2 (protein kinase AMP-activated catalytic subunit alpha 2)
- LGALS12 (galectin 12)
- FHIT (fragile histidine triad diadenosine triphosphatase)
- STK32A (serine/threonine kinase 32A)
- PRKCE (protein kinase C epsilon)
- FBXL7 (F-box and leucine rich repeat protein 7)
- TENM2 (teneurin transmembrane protein 2)
- DGKI (diacylglycerol kinase iota)
- MAP7 (microtubule associated protein 7)
- FKTN (fukutin)
- CREB3L2 (cAMP responsive element binding protein 3 like 2)
- PTPRN2 (protein tyrosine phosphatase receptor type N2)
- PCBP3 (poly(rC) binding protein 3)
- SUPT3H (SPT3 homolog, SAGA and STAGA complex component)
- ICA1 (islet cell autoantigen 1)
- LINGO2 (leucine rich repeat and Ig domain containing 2)
- GPATCH2 (G-patch domain containing 2)
- ACVR1C (activin A receptor type 1C)
- GALK2 (galactokinase 2)
- MALT1 (MALT1 paracaspase)

Decreased expression (100):
- HSPA5 (heat shock protein family A (Hsp70) member 5)
- GAPDH (glyceraldehyde-3-phosphate dehydrogenase)
- HSP90B1 (heat shock protein 90 beta family member 1)
- CD55 (CD55 molecule (Cromer blood group))
- FN1 (fibronectin 1)
- NAMPT (nicotinamide phosphoribosyltransferase)
- VIM (vimentin)
- PTMA (prothymosin alpha)
- SPAG9 (sperm associated antigen 9)
- IGFBP3 (insulin like growth factor binding protein 3)
- CANX (calnexin)
- ELL2 (elongation factor for RNA polymerase II 2)
- CXCL8 (C-X-C motif chemokine ligand 8)
- RASSF8 (Ras association domain family member 8)
- FTL (ferritin light chain)
- ERO1A (endoplasmic reticulum oxidoreductase 1 alpha)
- TMSB10 (thymosin beta 10)
- TPT1 (tumor protein, translationally-controlled 1)
- TM4SF1 (transmembrane 4 L six family member 1)
- EFNA5 (ephrin A5)
- STC1 (stanniocalcin 1)
- TFPI2 (tissue factor pathway inhibitor 2)
- TRIO (trio Rho guanine nucleotide exchange factor)
- CYP1B1 (cytochrome P450 family 1 subfamily B member 1)
- HSPD1 (heat shock protein family D (Hsp60) member 1)
- EIF1 (eukaryotic translation initiation factor 1)
- PGK1 (phosphoglycerate kinase 1)
- S100A6 (S100 calcium binding protein A6)
- ZC3HAV1 (zinc finger CCCH-type containing, antiviral 1)
- B2M (beta-2-microglobulin)
- FNDC3A (fibronectin type III domain containing 3A)
- NAP1L1 (nucleosome assembly protein 1 like 1)
- PDIA3 (protein disulfide isomerase family A member 3)
- RPS6 (ribosomal protein S6)
- GDA (guanine deaminase)
- PLCB1 (phospholipase C beta 1)
- UBC (ubiquitin C)
- LDHA (lactate dehydrogenase A)
- HSP90AB1 (heat shock protein 90 alpha family class B member 1)
- KMT2C (lysine methyltransferase 2C)
- BZW1 (basic leucine zipper and W2 domains 1)
- SCD (stearoyl-CoA desaturase)
- RPLP1 (ribosomal protein lateral stalk subunit P1)
- GNAS (GNAS complex locus)
- ASH1L (ASH1 like histone lysine methyltransferase)
- SEMA3A (semaphorin 3A)
- ANXA2 (annexin A2)
- P4HB (prolyl 4-hydroxylase subunit beta)
- SERPINE2 (serpin family E member 2)
- SRGAP1 (SLIT-ROBO Rho GTPase activating protein 1)
- PABPC1 (poly(A) binding protein cytoplasmic 1)
- PDIA6 (protein disulfide isomerase family A member 6)
- FTH1 (ferritin heavy chain 1)
- RTN4 (reticulon 4)
- ABL2 (ABL proto-oncogene 2, non-receptor tyrosine kinase)
- MCL1 (MCL1 apoptosis regulator, BCL2 family member)
- GOLGA4 (golgin A4)
- ASPH (aspartate beta-hydroxylase)
- TXNRD1 (thioredoxin reductase 1)
- RPS24 (ribosomal protein S24)
- RPS8 (ribosomal protein S8)
- MORF4L2 (mortality factor 4 like 2)
- RPLP0 (ribosomal protein lateral stalk subunit P0)
- GARS1 (glycyl-tRNA synthetase 1)
- HLA-B (major histocompatibility complex, class I, B)
- LRRFIP1 (LRR binding FLII interacting protein 1)
- LIMCH1 (LIM and calponin homology domains 1)
- NUCKS1 (nuclear casein kinase and cyclin dependent kinase substrate 1)
- ERRFI1 (ERBB receptor feedback inhibitor 1)
- CD109 (CD109 molecule)
- RBPJ (recombination signal binding protein for immunoglobulin kappa J region)
- BASP1 (brain abundant membrane attached signal protein 1)
- RBM39 (RNA binding motif protein 39)
- RPL26 (ribosomal protein L26)
- RPL19 (ribosomal protein L19)
- RPL12 (ribosomal protein L12)
- MAP4K4 (mitogen-activated protein kinase kinase kinase kinase 4)
- S100A10 (S100 calcium binding protein A10)
- PRRC2C (proline rich coiled-coil 2C)
- BIRC6 (baculoviral IAP repeat containing 6)
- EEF2 (eukaryotic translation elongation factor 2)
- NPAS2 (neuronal PAS domain protein 2)
- ABLIM1 (actin binding LIM protein 1)
- BMERB1 (bMERB domain containing 1)
- ZEB2 (zinc finger E-box binding homeobox 2)
- TGFBR1 (transforming growth factor beta receptor 1)
- RACK1 (receptor for activated C kinase 1)
- LMAN1 (lectin, mannose binding 1)
- PTPN12 (protein tyrosine phosphatase non-receptor type 12)
- WDR45B (WD repeat domain 45B)
- ADAMTS6 (ADAM metallopeptidase with thrombospondin type 1 motif 6)
- RAB1A (RAB1A, member RAS oncogene family)
- HNRNPU (heterogeneous nuclear ribonucleoprotein U)
- HLA-A (major histocompatibility complex, class I, A)
- WARS1 (tryptophanyl-tRNA synthetase 1)
- PMAIP1 (phorbol-12-myristate-13-acetate-induced protein 1)
- COPA (coat protein complex I subunit alpha)
- PDGFA (platelet derived growth factor subunit A)
- DCBLD2 (discoidin, CUB and LCCL domain containing 2)
- MAP3K2 (mitogen-activated protein kinase kinase kinase 2)
